Organism: Mus musculus
Source: Enrichr library HDSigDB Mouse 2021
Set type: gene signatures collected for Huntington's disease research
Resource: https://www.hdinhd.org/

Genes (90):
- Abcc2 (ATP-binding cassette, sub-family C member 2)
- Acp7 (acid phosphatase 7, tartrate resistant)
- Adat1 (adenosine deaminase, tRNA-specific 1)
- Aida (axin interactor, dorsalization associated)
- Ank1 (ankyrin 1, erythroid)
- Arap2 (ArfGAP with RhoGAP domain, ankyrin repeat and PH domain 2)
- Arid3b (AT-rich interaction domain 3B)
- Asap1 (ArfGAP with SH3 domain, ankyrin repeat and PH domain1)
- Brox (BRO1 domain and CAAX motif containing)
- Ccdc170 (coiled-coil domain containing 170)
- Ccdc172 (coiled-coil domain containing 172)
- Ccdc63 (coiled-coil domain containing 63)
- Cfap43 (cilia and flagella associated protein 43)
- Chst15 (carbohydrate sulfotransferase 15)
- Cilk1 (ciliogenesis associated kinase 1)
- Clasp1 (CLIP associating protein 1)
- Coprs (coordinator of PRMT5, differentiation stimulator)
- Dagla (diacylglycerol lipase, alpha)
- Dlk2 (delta like non-canonical Notch ligand 2)
- Dync2li1 (dynein cytoplasmic 2 light intermediate chain 1)
- Eif4enif1 (eukaryotic translation initiation factor 4E nuclear import factor 1)
- Ephx1 (epoxide hydrolase 1, microsomal)
- Fbxl17 (F-box and leucine-rich repeat protein 17)
- Fign (fidgetin)
- Fndc7 (fibronectin type III domain containing 7)
- Fpr3 (formyl peptide receptor 3)
- Fut4 (fucosyltransferase 4)
- Gabbr2 (gamma-aminobutyric acid type B receptor subunit 2)
- Gna12 (guanine nucleotide binding protein, alpha 12)
- Gp9 (glycoprotein 9 platelet)
- Grk3 (G protein-coupled receptor kinase 3)
- Gsto1 (glutathione S-transferase omega 1)
- Gsto2 (glutathione S-transferase omega 2)
- Gtf2ird1 (general transcription factor II I repeat domain-containing 1)
- Gtf3c1 (general transcription factor III C 1)
- Hspa4l (heat shock protein 4 like)
- Ighv1-63 (immunoglobulin heavy variable 1-63)
- Il20rb (interleukin 20 receptor beta)
- Il3ra (interleukin 3 receptor, alpha chain)
- Itgav (integrin alpha V)
- Itgb2l (integrin beta 2-like)
- Kif5c (kinesin family member 5C)
- Klhl6 (kelch-like 6)
- Lect2 (leukocyte cell-derived chemotaxin 2)
- Lgmn (legumain)
- Loxhd1 (lipoxygenase homology domains 1)
- Lrrcc1 (leucine rich repeat and coiled-coil domain containing 1)
- Ltf (lactotransferrin)
- Mab21l3 (mab-21-like 3)
- Map4k4 (mitogen-activated protein kinase kinase kinase kinase 4)
- Mettl21a (methyltransferase 21A, HSPA lysine)
- Mpdz (multiple PDZ domain crumbs cell polarity complex component)
- Mrps22 (mitochondrial ribosomal protein S22)
- Myo18b (myosin XVIIIb)
- Myo1h (myosin 1H)
- Myo6 (myosin VI)
- Ndst3 (N-deacetylase/N-sulfotransferase (heparan glucosaminyl) 3)
- Nes (nestin)
- Npffr1 (neuropeptide FF receptor 1)
- Opn5 (opsin 5)
- Pank3 (pantothenate kinase 3)
- Pdia5 (protein disulfide isomerase associated 5)
- Pdk2 (pyruvate dehydrogenase kinase, isoenzyme 2)
- Pfkm (phosphofructokinase, muscle)
- Pik3c2g (phosphatidylinositol-4-phosphate 3-kinase catalytic subunit type 2 gamma)
- Pon2 (paraoxonase 2)
- Pou6f2 (POU domain, class 6, transcription factor 2)
- Ppef2 (protein phosphatase, EF hand calcium-binding domain 2)
- Prim1 (DNA primase, p49 subunit)
- Prpf38b (PRP38 pre-mRNA processing factor 38 (yeast) domain containing B)
- Prss16 (serine protease 16 (thymus))
- Pxn (paxillin)
- Rgs7 (regulator of G protein signaling 7)
- Rps6ka5 (ribosomal protein S6 kinase A5)
- Scara3 (scavenger receptor class A, member 3)
- Senp1 (SUMO1/sentrin specific peptidase 1)
- Serpinb2 (serine (or cysteine) peptidase inhibitor, clade B, member 2)
- Slc22a5 (solute carrier family 22 (organic cation transporter), member 5)
- Slc60a1 (solute carrier family 60 member 1)
- Smg1 (SMG1 nonsense mediated mRNA decay associated PI3K related kinase)
- Sntb1 (syntrophin, basic 1)
- Sp140 (Sp140 nuclear body protein)
- Srpk2 (serine/arginine-rich protein specific kinase 2)
- St18 (suppression of tumorigenicity 18)
- Tdrkh (tudor and KH domain containing protein)
- Tmem117 (transmembrane protein 117)
- Tmem174 (transmembrane protein 174)
- Tph2 (tryptophan hydroxylase 2)
- Trpc4 (transient receptor potential cation channel, subfamily C, member 4)
- Zar1 (zygote arrest 1)

Gene list: Genes With An Increase Of SUZ12 Binding In Their Promoter Regions In Corpus Callosum Of BN Vs WT Mice PMID31015293
Study: PMID:31015293
